Gene list: Rap2 Mediates Mechanotransduction Hippo GSE98547 2
Species: Homo sapiens
Database: Enrichr library RNAseq Automatic GEO Signatures Human
Study: GSE98547
Set type: genes differentially expressed between conditions of a GEO RNA-seq study

Up-regulated or higher (250):
ITGA1 SVIP PDGFD GDF6 CLN8 MCAM PHLDB1 NUAK1 LRCH2 ADGRG6 SOX3 COL3A1 NKAP DTX4 AIFM1 KCNJ8 COL5A2 TNS3 FH TRPC4 KIRREL1 FLRT2 SEMA3D CNST TMEM130
FGF13 MME ZNF726 MATN2 PTTG1IP FDFT1 ALG13 STXBP6 AP1M2 TRAPPC10 KCNK2 SH3TC2 MTMR1 PGRMC1 RAB11FIP1 PBK SCARA3 NEDD9 DSEL URB1 ZNF804A TUFT1 TTC9 NKRF SLC2A3
TFB2M ZDHHC2 TDRP TRIM59 GPRASP2 TNNT2 TNFRSF10B CAPN6 CNN2 JCAD GPC5 TRMT2B STK26 ANXA3 CLIC5 EHD4 AHCTF1 DUSP4 ERICH1 RAPGEF3 EFEMP1 KRT17 GPRC5A LUM CCN1
LRRK1 CCL2 L1CAM SAMD4A CHRDL1 FAM199X ZDHHC9 HPRT1 DDR2 AMOT TRPC6 DISP1 FMR1 CA8 AGPAT5 ERICH5 DUSP1 SMYD3 TEK NTF3 PROK1 PTPRZ1 ATP6V0A4 GAB2 SNAPC1
CSTF2 PLAC1 ATF3 TRIM58 COL4A6 ARMCX5 TINAGL1 OLFML1 HHLA1 TUB PGR NTN4 TIMM8A MAP7D3 ARHGAP23 GABRP PLPPR4 MYLK3 BMP4 MMP16 GUCY1A2 KLHL5 ITGB8 KCND2 PDZD4
KLHL13 S100A10 RBP2 OCRL MBNL3 RND3 ATP11C TNKS LRRC7 TNFRSF10D MYRIP AHNAK PLK2 RUBCNL AKAP12 INAVA BEX3 SLC5A3 GHR C1orf198 HS6ST2 CAV1 FLT1 KCNA4 KLF5
PINX1 TMEM185A MCTS1 TAP1 CALB1 ZNF185 EDNRA FOLR1 FHL1 FABP5 NPNT ATP2B4 MCM3AP MRPS6 EZR ERAP2 IRS1 SPX PKP2 EPDR1 EDIL3 IL32 RRP1B MFHAS1 SLC38A4
SEMA3E UBE2A FBN2 LAMB3 CA2 CALHM5 GJA1 CUX2 THBS1 SCCPDH CYTH3 MBNL2 RIPOR2 PRR16 SOX6 NPPB ZNF496 MARVELD3 TPM1 LMO7 SOD1 EFNA1 MPP1 APOOL CPS1
CRIM1 TMEM164 FGFR2 RASAL2 IDS SAMD5 PPP2R2B TNNC1 KCTD12 LRP2 BMP5 COL12A1 UBE2G2 DLC1 ZNF711 HLA-DRB1 ALPG BDNF GPM6A DUSP26 PSG4 MORF4L2 MTMR9 JDP2 DKC1
SLC13A3 LAMP2 FER ALPK2 GLA NRG1 PDE5A SLC25A5 SLC44A3-AS1 BEX4 SMIM10 NEIL2 SPTB NOL4 ABCA8 PARP14 GFRA1 PRPS1 PSMD10 COBLL1 TNN GUCY1B1 GLCCI1 TGFB2 MCPH1

Down-regulated or lower (250):
ABTB3, ACSS1, ADGRG2, AFF3, ALAD, AMPH, ANK1, ANKEF1, ANOS1, APOO, ASF1B, ATXN1, BACH2, BARHL2, BCL2L11, BCOR, BHLHE41, BMF, BMP6, BMP7, BOC, BRD2, CALCOCO1, CAMTA1, CAPZB,
CARD11, CBFA2T2, CBLB, CCBE1, CDC14B, CDO1, CDON, CECR2, CFAP70, CGA, CHCT1, CHRNA9, COL14A1, CPT1A, CPT2, CSTF2T, CTBP2, CYP4V2, DACH1, DACT1, DLL1, DMRT2, DMRT3, DPYSL4, DSTN,
EBF2, EMC10, EMX2, ENDOD1, ENHO, EPB41L4B, EPHA4, EPHA7, EPHB1, ERRFI1, ESRRB, ETV1, ETV4, ETV5, ETV6, EYA2, FADS2, FANCC, FBH1, FBN1, FBXO10, FMNL3, FNIP2, FOXRED2, FXYD6,
FYN, FZD7, GARIN5A, GAS1, GBA2, GBGT1, GDF11, GDNF, GFPT2, GJB2, GLB1L2, GMPR, GNAS, GPRIN3, GPX3, GRAMD1B, HECW2, HSPA1A, IGSF3, IPPK, JAG1, KIAA1958, KIF24, KIF5C, KIZ,
LAMC3, LARGE1, LATS1, LEF1, LGI2, LGR5, LHFPL6, LHX1, LHX6, LPAR1, LRP11, LRP8, LRRC8C, LSM14B, LZTS1, MAGEH1, MAML3, MAP1A, MARCHF3, MARVELD2, MLLT3, MMP24OS, MTCL2, MXI1, MYLIP,
MYLK, NAV1, NELFCD, NIPSNAP3A, NKX2-4, NPTX2, NR6A1, NRCAM, NRP1, OSBPL2, OSCP1, OTULINL, PARM1, PAX6, PCDHB2, PDE10A, PDLIM5, PDZRN3, PER3, PFKM, PIAS3, PLIN2, PLPP3, PLTP, PMAIP1,
PPP1R18, PRSS23, PTGR3, PTPN3, RAB40B, RAB5B, RAMP1, RAPGEFL1, RASSF4, RGS3, RHOU, RIMKLA, RNF157, RNF182, ROBO1, ROR1, ROR2, RP11-255H23.2, RTN1, RTN4RL1, SCAMP5, SCARA5, SCD5, SERPINF1, SERTM1,
SESN3, SFMBT2, SFRP1, SGPP2, SH3RF3, SHC3, SHISA2, SIM1, SIRAL2, SIX1, SLC1A1, SLC35H1, SLC71A2, SLIT2, SMOC1, SNX30, SNX5P1, SP100, SPEN, SPMIP5, SPON1, SPRED2, SPRY4, SS18L1, SSBP3,
ST6GAL1, STK4, STMN3, TAF7L, TBC1D30, TBX3, TCF24, TCF7L2, TGFBR3, THEMIS2, THSD4, TIMP2, TLE4, TMBIM1, TMEM108, TMEM268, TMOD1, TMTC1, TNIK, TOB1, TRIB1, TRIB2, TRIM32, TSHZ1, TTI1,
UBASH3B, UNC5C, VCAN, WIPF1, XCL1, ZDHHC11B, ZHX3, ZIK1, ZNF311, ZNF347, ZNF433, ZNF486, ZNF525, ZNF542P, ZNF563, ZNF571, ZNF618, ZNF660, ZNF702P, ZNF730, ZNF737, ZNF878, ZNF880, ZNF883, ZSWIM5
